# EIF2AK1

Organism: Homo sapiens
Source: Harmonizome dataset CM4AI KOLF21J CRISPRi Gene Perturbation Atlas
Set type: gene perturbation
Association: gene-gene perturbation associations by differential expression of gene A following perturbation of gene B
Measurement: gene expression by RNA-seq

eukaryotic translation initiation factor 2-alpha kinase 1. The protein encoded by this gene acts at the level of translation initiation to downregulate protein synthesis in response to stress. The encoded protein is a kinase that can be inactivated by hemin. Two transcript variants encoding different isoforms have been found for this gene. [provided by RefSeq, Aug 2008] (NCBI Entrez Gene Database, 27102)

Increased expression (244):
VWA5B2, NEU4, SSTR5, TAS2R1, C19orf67, ANKRD34A, STRA8, BIRC3, PTGFR, GADL1, TDRD1, C2orf80, RSPO3, GDNF, SCGN, MS4A4E, MS4A4A, PI16, PTX3, OR2B6, OSGIN1, GRXCR2, LRRC14B, SLC25A41, CEP295NL,
C9orf152, RGPD4, MYO1G, RPEL1, OIT3, THEMIS, SLC10A5, KRTAP5-5, TPH1, DSPP, RBP4, GALP, CD33, MYO16, TRPC5OS, RGPD3, CPB1, OC90, GMNC, RIMBP3C, ADAT3, S100A3, WNT8B, GNRH2, OR5V1,
ANO3, AMPD1, NPAP1, FAM90A12, CD300LF, GPR33, RCVRN, SPI1, ASB11, PKD2L1, TBC1D3L, OR6F1, SLC2A5, TMPRSS3, OR52E5, ROPN1B, SPATS1, SPMIP1, EZHIP, IQCN, H2BW2, H4C13, GARIN1A, MPIG6B, VXN,
CIROP, LORICRIN, H3-5, TBX10, ARL14EPL, SIM2, SCN10A, CCR6, CCDC13, LOC124901449, IL12RB1, FPR2, ZNF98, CFHR3, HMGCLL1, LRRD1, IL5, NHLRC1, HNF1B, DLK1, SOAT2, IL16, LRRC70, FGFBP2, SASH3,
MS4A13, S100P, PRR18, SH3TC1, PARP3, ZC3H12D, DUOX2, AQP2, BTNL3, KLHL6, NYX, EFCAB12, PHGR1, TNR, CSTA, POU4F1, ERICH4, RFPL1, TMEM132D, TFAP2B, APOB, OPTC, ERMN, IL21R, CAMK2A,
GSC2, TG, ITGB7, KLK3, FBXO47, CHI3L2, DMRT1, B4GALNT2, SYNGR4, OTOP2, OR4D2, POU2AF1, TRIM50, PSKH2, PGR, CCNI2, PAGE4, GLT1D1, KRT17, IRX4, MMEL1, GRAPL, TEX29, NUTM2F, SLX1A,
XCR1, KCNK15, GPR17, AOC1, LPA, NLRP11, CACNG3, ITGAD, IRX5, ANKRD2, OR56B1, PXT1, CNR2, TBC1D28, PCDHAC1, PLA2G4E, LRRC74B, GPR146, IDO2, SLC22A8, XAB2, DNAAF8, HYPK, PVALEF, GRM2,
GDPD3, LCP1, FRS3, MOGAT3, RHCG, DRC1, EPB41L1, CFAP58, H1-0, DISP2, TMEM11, MRPL19, PCDHGA5, ICMT, TESK1, OGT, NDRG2, COL23A1, DNAJB2, PCDH17, GLRX5, AADAT, NAT14, PLB1, FGF9,
TTLL12, CTBS, USP39, SH3YL1, PLA2G2C, ETNPPL, SPACDR, PDZRN4, PTPRE, TMIGD3, TP53I3, RNF141, TMEM59L, SGF29, ATG9A, LRRC59, IGBP1, PSTPIP2, ARHGAP39, RBM22, SMIM1, MOCS3, CFAP221, NEDD9, SNED1,
SH3BP5L, DVL2, SYAP1, SSUH2, VOPP1, IL17RB, SIDT2, SYNRG, ERCC4, KCNJ3, SLC35F6, ZNF606, RASL10A, PACS2, VBP1, STOML1, ADAM33, GFRA2, NAT1

Decreased expression (109):
EIF2AK1 OOSP1 ACTR3C ECM1 PABPC1L2A USP50 ZMYND12 CD6 NOTO GRID1 CDC20B FRMPD1 ANGPTL3 COL19A1 DCAF4L1 CHRNB3 MPP4 TPPP LOC124902436 PCDHGA11 CPB2 MNX1 ARRDC2 AMIGO1 KRT86
GOLGA8N RBM20 RBM24 HTR1B NR5A1 LYPD5 RIMBP2 UBE2L5 CCNA1 H3-7 PNMA8B HTR6 PLN ANKS4B THBD KISS1 PCDHGA9 LYNX1 ANAPC2 SMIM38 SLC35B2 REM2 ZNF624 TNFRSF11B ACSL5
NOX4 RTN3 MOCS2 TMA7 ANKRD31 HSPA4L H2BC12 SENP6 KIFAP3 TAP1 DYNC1H1 MROH8 CFAP251 ZNF444 UNC5A MYO6 ID3 CGNL1 KLHL27 TAS2R31 POLR3E ZNF75A APPL1 PIK3R2 IFRD2
ZCCHC18 RRH LDB2 SRI ZNF552 TSSK6 SMIM41 SEC23A ALG10 ZNF483 LUC7L SH3GL2 FBXO31 CRTC3 C8orf82 OPTN SERINC2 ATP10A ZMYND11 YARS1 CPD LNX2 BCCIP TMEM168 NDUFB2
TMEM248 GJB7 PHPT1 HAUS5 SLC37A3 INSL3 ENPP4 RPL10A TMEM186
